CPC008 VCAP 6H-chlorpromazine-10.0
Homo sapiens, Enrichr library LINCS L1000 Chem Pert

Set type: genes differentially expressed after treatment with a drug or compound
Resource: https://clue.io/

Up-regulated or higher (21):
- AMZ2 (archaelysin family metallopeptidase 2)
- APOOL (apolipoprotein O like)
- ARHGAP28 (Rho GTPase activating protein 28)
- BATF (basic leucine zipper ATF-like transcription factor)
- CA12 (carbonic anhydrase 12)
- CACYBP (calcyclin binding protein)
- CBFA2T2 (CBFA2/RUNX1 partner transcriptional co-repressor 2)
- CDK2 (cyclin dependent kinase 2)
- CHRDL1 (chordin like 1)
- DLGAP1 (DLG associated protein 1)
- DSG2 (desmoglein 2)
- EP400 (E1A binding protein p400)
- GMNN (geminin DNA replication inhibitor)
- GNB5 (G protein subunit beta 5)
- GPR12 (G protein-coupled receptor 12)
- KIF5C (kinesin family member 5C)
- NAXD (NAD(P)HX dehydratase)
- NOTCH1 (notch receptor 1)
- PDIA5 (protein disulfide isomerase family A member 5)
- PTPRF (protein tyrosine phosphatase receptor type F)
- UFM1 (ubiquitin fold modifier 1)

Down-regulated or lower (16):
ADCYAP1, APBA1, APEH, BTNL2, CACNA1I, CFH, CNPY2, COCH, COLGALT2, DPM2, ECPAS, GRM4, KIAA0319L, NTRK2, PPP2R5D, ZSCAN12
